Organism: Homo sapiens
Source: Harmonizome dataset CMAP Signatures of Differentially Expressed Genes for Small Molecules
Set type: small molecule perturbation
Association: gene-small molecule associations by differential expression of gene following small molecule perturbation
Measurement: gene expression by microarray

Increased expression (98):
- ABCC2 (ATP binding cassette subfamily C member 2)
- ACTN2 (actinin alpha 2)
- ADGRF5 (adhesion G protein-coupled receptor F5)
- ALOX12 (arachidonate 12-lipoxygenase, 12S type)
- APBA2 (amyloid beta precursor protein binding family A member 2)
- APLP1 (amyloid beta precursor like protein 1)
- APOBEC3G (apolipoprotein B mRNA editing enzyme catalytic subunit 3G)
- ARG1 (arginase 1)
- ARHGAP33 (Rho GTPase activating protein 33)
- ATN1 (atrophin 1)
- BMP15 (bone morphogenetic protein 15)
- CASP2 (caspase 2)
- CDON (cell adhesion associated, oncogene regulated)
- CHM (CHM Rab escort protein)
- CNTNAP2 (contactin associated protein 2)
- COX6A2 (cytochrome c oxidase subunit 6A2)
- CXCR4 (C-X-C motif chemokine receptor 4)
- CYP2C9 (cytochrome P450 family 2 subfamily C member 9)
- DCAF1 (DDB1 and CUL4 associated factor 1)
- DCN (decorin)
- DGCR8 (DGCR8 microprocessor complex subunit)
- DIAPH2-AS1 (DIAPH2 antisense RNA 1)
- EDA (ectodysplasin A)
- ERCC2 (ERCC excision repair 2, TFIIH core complex helicase subunit)
- FBN2 (fibrillin 2)
- FOXG1 (forkhead box G1)
- FRMPD1 (FERM and PDZ domain containing 1)
- GDPD5 (glycerophosphodiester phosphodiesterase domain containing 5)
- GPM6A (glycoprotein M6A)
- GRK2 (G protein-coupled receptor kinase 2)
- HLA-DOA (major histocompatibility complex, class II, DO alpha)
- HMGA1 (high mobility group AT-hook 1)
- HPX (hemopexin)
- HRH1 (histamine receptor H1)
- HROB (homologous recombination factor with OB-fold)
- HUS1 (HUS1 checkpoint clamp component)
- IGFBP5 (insulin like growth factor binding protein 5)
- INHBE (inhibin subunit beta E)
- KIF17 (kinesin family member 17)
- KRT31 (keratin 31)
- LATS1 (large tumor suppressor kinase 1)
- LCAT (lecithin-cholesterol acyltransferase)
- LIG3 (DNA ligase 3)
- LOC440895 (two pore channel 3 pseudogene)
- LRP12 (LDL receptor related protein 12)
- MBD2 (methyl-CpG binding domain protein 2)
- MDM2 (MDM2 proto-oncogene)
- MINDY2 (MINDY lysine 48 deubiquitinase 2)
- MN1 (MN1 proto-oncogene, transcriptional regulator)
- MYL11 (myosin light chain 11)
- MYOF (myoferlin)
- NPY4R (neuropeptide Y receptor Y4)
- NRF1 (nuclear respiratory factor 1)
- NSD3 (nuclear receptor binding SET domain protein 3)
- OCA2 (OCA2 melanosomal transmembrane protein)
- PCBP3 (poly(rC) binding protein 3)
- PDE4DIP (phosphodiesterase 4D interacting protein)
- PEX5L (peroxisomal biogenesis factor 5 like)
- PKD1L1-AS1 (PKD1L1 antisense RNA 1)
- POFUT1 (protein O-fucosyltransferase 1)
- PPFIBP2 (PPFIB scaffold protein 2)
- PPP1R2C (PPP1R2 family member C)
- PRAMEF10 (PRAME family member 10)
- RAB6B (RAB6B, member RAS oncogene family)
- RBFOX1 (RNA binding fox-1 homolog 1)
- RCAN1 (regulator of calcineurin 1)
- RCAN3 (regulator of calcineurin 3)
- RFTN1 (raftlin, lipid raft linker 1)
- RNF122 (ring finger protein 122)
- RPL23AP53 (ribosomal protein L23a pseudogene 53)
- RPS6KA2 (ribosomal protein S6 kinase A2)
- RUNX1 (RUNX family transcription factor 1)
- S100A1 (S100 calcium binding protein A1)
- SC5D (sterol-C5-desaturase)
- SCN10A (sodium voltage-gated channel alpha subunit 10)
- SEMA6D (semaphorin 6D)
- SFI1 (SFI1 centrin binding protein)
- SLC1A4 (solute carrier family 1 member 4)
- SLC2A11 (solute carrier family 2 member 11)
- SPARCL1 (SPARC like 1)
- SPTBN1 (spectrin beta, non-erythrocytic 1)
- STXBP5L (syntaxin binding protein 5L)
- TBXA2R (thromboxane A2 receptor)
- TENM1 (teneurin transmembrane protein 1)
- TM4SF1 (transmembrane 4 L six family member 1)
- TMEM63A (transmembrane protein 63A)
- TMEM8B (transmembrane protein 8B)
- TNXB (tenascin XB)
- TP63 (tumor protein p63)
- TREM1 (triggering receptor expressed on myeloid cells 1)
- TTC38 (tetratricopeptide repeat domain 38)
- VNN1 (vanin 1)
- WSCD1 (WSC domain sialate O sulfotransferase 1)
- ZBED4 (zinc finger BED-type containing 4)
- ZC3H7B (zinc finger CCCH-type containing 7B)
- ZIC3 (Zic family zinc finger 3)
- ZNF37BP (zinc finger protein 37B, pseudogene)
- ZZEF1 (zinc finger ZZ-type and EF-hand domain containing 1)

Decreased expression (97):
- ABCF3 (ATP binding cassette subfamily F member 3)
- ACAD10 (acyl-CoA dehydrogenase family member 10)
- ACTL8 (actin like 8)
- ALOX12P2 (arachidonate 12-lipoxygenase pseudogene 2)
- APBB3 (amyloid beta precursor protein binding family B member 3)
- ARMC6 (armadillo repeat containing 6)
- ARMC7 (armadillo repeat containing 7)
- ASAP1-IT1 (ASAP1 intronic transcript 1)
- ATP6V0A4 (ATPase H+ transporting V0 subunit a4)
- AXIN1 (axin 1)
- BAHD1 (bromo adjacent homology domain containing 1)
- BBC3 (BCL2 binding component 3)
- BTBD8 (BTB domain containing 8)
- BTF3P12 (basic transcription factor 3 pseudogene 12)
- C6orf47 (chromosome 6 open reading frame 47)
- CAMTA2 (calmodulin binding transcription activator 2)
- CASZ1 (castor zinc finger 1)
- CBX4 (chromobox 4)
- CCNK (cyclin K)
- CFD (complement factor D)
- CORT (cortistatin)
- CRYBB2P1 (crystallin beta B2 pseudogene 1)
- CWC25 (CWC25 spliceosome associated protein)
- DDX54 (DEAD-box helicase 54)
- DENND4A (DENN domain containing 4A)
- DHX35 (DEAH-box helicase 35)
- DNMT3A (DNA methyltransferase 3 alpha)
- EMSY (EMSY transcriptional repressor, BRCA2 interacting)
- FAM204A (family with sequence similarity 204 member A)
- FAM30A (family with sequence similarity 30 member A)
- FBXL2 (F-box and leucine rich repeat protein 2)
- FMO4 (flavin containing dimethylaniline monoxygenase 4)
- FOXRED2 (FAD dependent oxidoreductase domain containing 2)
- FRK (fyn related Src family tyrosine kinase)
- FRS2 (fibroblast growth factor receptor substrate 2)
- FXN (frataxin)
- GBF1 (golgi brefeldin A resistant guanine nucleotide exchange factor 1)
- GMIP (GEM interacting protein)
- GNL3LP1 (G protein nucleolar 3 like pseudogene 1)
- HCAR3 (hydroxycarboxylic acid receptor 3)
- HIVEP3 (HIVEP zinc finger 3)
- HOOK1 (hook microtubule tethering protein 1)
- HSD17B11 (hydroxysteroid 17-beta dehydrogenase 11)
- HSPA2 (heat shock protein family A (Hsp70) member 2)
- IFT70A (intraflagellar transport 70A)
- IPO8 (importin 8)
- KATNIP (katanin interacting protein)
- KLHL36 (kelch like family member 36)
- KLK5 (kallikrein related peptidase 5)
- KRI1 (KRI1 homolog)
- LAMB3 (laminin subunit beta 3)
- LIN7A (lin-7 cell polarity scaffold A)
- LMCD1 (LIM and cysteine rich domains 1)
- LOC257152
- LRRC61 (leucine rich repeat containing 61)
- LY6G5C (lymphocyte antigen 6 family member G5C)
- LYPD1 (LY6/PLAUR domain containing 1)
- MAGOHB (mago homolog B, exon junction complex subunit)
- MAN2C1 (mannosidase alpha class 2C member 1)
- MC1R (melanocortin 1 receptor)
- MICAL1 (microtubule associated monooxygenase, calponin and LIM domain containing 1)
- MMP15 (matrix metallopeptidase 15)
- N4BP3 (NEDD4 binding protein 3)
- NOL12 (nucleolar protein 12)
- NPFFR1 (neuropeptide FF receptor 1)
- NT5DC3 (5'-nucleotidase domain containing 3)
- OCLN (occludin)
- P3H1 (prolyl 3-hydroxylase 1)
- PACS1 (phosphofurin acidic cluster sorting protein 1)
- PIM2 (Pim-2 proto-oncogene, serine/threonine kinase)
- POLA1 (DNA polymerase alpha 1, catalytic subunit)
- PRSS22 (serine protease 22)
- PTPRU (protein tyrosine phosphatase receptor type U)
- QPCTL (glutaminyl-peptide cyclotransferase like)
- RAB17 (RAB17, member RAS oncogene family)
- RAD54L2 (RAD54 like 2)
- RNF126P1 (ring finger protein 126 pseudogene 1)
- RNF2 (ring finger protein 2)
- RPAP2 (RNA polymerase II associated protein 2)
- RPGR (retinitis pigmentosa GTPase regulator)
- SERGEF (secretion regulating guanine nucleotide exchange factor)
- SERPINE2 (serpin family E member 2)
- SIRAL2 (SIR2 antiphage like 2)
- STAG3 (STAG3 cohesin complex component)
- SULT4A1 (sulfotransferase family 4A member 1)
- SUZ12P1 (SUZ12 pseudogene 1)
- TNFRSF11A (TNF receptor superfamily member 11a)
- TOM1 (target of myb1 membrane trafficking protein)
- TRAPPC14 (trafficking protein particle complex subunit 14)
- TRPV1 (transient receptor potential cation channel subfamily V member 1)
- TUBA3D (tubulin alpha 3d)
- WDR18 (WD repeat domain 18)
- WDR4 (WDR4 tRNA N7-guanosine methyltransferase non-catalytic subunit)
- ZNF205 (zinc finger protein 205)
- ZNF365 (zinc finger protein 365)
- ZNF428 (zinc finger protein 428)
- ZNF652 (zinc finger protein 652)

Gene list: piperidolate-3551
